Organism: Homo sapiens
Source: Harmonizome dataset Tahoe Therapeutics Tahoe 100M Perturbation Atlas
Set type: drug perturbation
Association: gene-drug perturbation associations by differential expression of gene following drug perturbation
Measurement: gene expression by RNA-seq

Increased expression (100):
- FN1 (fibronectin 1)
- SOD2 (superoxide dismutase 2)
- NAMPT (nicotinamide phosphoribosyltransferase)
- VCAN (versican)
- AKAP12 (A-kinase anchoring protein 12)
- PGK1 (phosphoglycerate kinase 1)
- CD44 (CD44 molecule (IN blood group))
- DST (dystonin)
- VIM (vimentin)
- COL6A3 (collagen type VI alpha 3 chain)
- IGFBP3 (insulin like growth factor binding protein 3)
- FTH1 (ferritin heavy chain 1)
- DCBLD2 (discoidin, CUB and LCCL domain containing 2)
- FRMD4A (FERM domain containing 4A)
- ELL2 (elongation factor for RNA polymerase II 2)
- SFTPA2 (surfactant protein A2)
- ABCA1 (ATP binding cassette subfamily A member 1)
- HIF1A (hypoxia inducible factor 1 subunit alpha)
- GLIS3 (GLIS family zinc finger 3)
- STC1 (stanniocalcin 1)
- MYH9 (myosin heavy chain 9)
- VCL (vinculin)
- KYNU (kynureninase)
- ADM (adrenomedullin)
- LDHA (lactate dehydrogenase A)
- FNDC3B (fibronectin type III domain containing 3B)
- UGCG (UDP-glucose ceramide glucosyltransferase)
- HLA-E (major histocompatibility complex, class I, E)
- ZMYND8 (zinc finger MYND-type containing 8)
- RAI14 (retinoic acid induced 14)
- SPTBN1 (spectrin beta, non-erythrocytic 1)
- SPARC (secreted protein acidic and cysteine rich)
- CADM1 (cell adhesion molecule 1)
- TFPI (tissue factor pathway inhibitor)
- ZNF292 (zinc finger protein 292)
- LAMP2 (lysosome associated membrane protein 2)
- NAV2 (neuron navigator 2)
- ITGB1 (integrin subunit beta 1)
- ATP13A3 (ATPase 13A3)
- SMAD3 (SMAD family member 3)
- LOX (lysyl oxidase)
- EDIL3 (EGF like and discoidin domains 3)
- CTSB (cathepsin B)
- MMP12 (matrix metallopeptidase 12)
- ZBTB38 (zinc finger and BTB domain containing 38)
- EXT1 (exostosin glycosyltransferase 1)
- TANC2 (tetratricopeptide repeat, ankyrin repeat and coiled-coil containing 2)
- MACF1 (microtubule actin crosslinking factor 1)
- VEGFA (vascular endothelial growth factor A)
- RND3 (Rho family GTPase 3)
- IFIT3 (interferon induced protein with tetratricopeptide repeats 3)
- LPP (LIM domain containing preferred translocation partner in lipoma)
- SCD (stearoyl-CoA desaturase)
- PLOD2 (procollagen-lysine,2-oxoglutarate 5-dioxygenase 2)
- SERPINE1 (serpin family E member 1)
- WTAP (WT1 associated protein)
- CUL4B (cullin 4B)
- THBS1 (thrombospondin 1)
- TPM4 (tropomyosin 4)
- FLNB (filamin B)
- PHF21A (PHD finger protein 21A)
- COL8A1 (collagen type VIII alpha 1 chain)
- HDAC9 (histone deacetylase 9)
- BASP1 (brain abundant membrane attached signal protein 1)
- NR3C1 (nuclear receptor subfamily 3 group C member 1)
- APP (amyloid beta precursor protein)
- LOXL2 (lysyl oxidase like 2)
- USP9X (ubiquitin specific peptidase 9 X-linked)
- C3 (complement C3)
- HUWE1 (HECT, UBA and WWE domain containing E3 ubiquitin protein ligase 1)
- MSN (moesin)
- WDFY1 (WD repeat and FYVE domain containing 1)
- MXI1 (MAX interactor 1, dimerization protein)
- EEF2 (eukaryotic translation elongation factor 2)
- SFRP1 (secreted frizzled related protein 1)
- CDCP1 (CUB domain containing protein 1)
- PAPPA (pappalysin 1)
- INHBA (inhibin subunit beta A)
- TMSB4X (thymosin beta 4 X-linked)
- ZFP36L1 (ZFP36 like 1 zinc finger CCCH-type)
- P4HA2 (prolyl 4-hydroxylase subunit alpha 2)
- BNIP3 (BCL2 interacting protein 3)
- PHLDB2 (pleckstrin homology like domain family B member 2)
- UBC (ubiquitin C)
- CASK (calcium/calmodulin dependent serine protein kinase)
- IRAK2 (interleukin 1 receptor associated kinase 2)
- PALM2AKAP2 (PALM2 and AKAP2 fusion)
- ITGA2 (integrin subunit alpha 2)
- RBMS3 (RNA binding motif single stranded interacting protein 3)
- P4HA1 (prolyl 4-hydroxylase subunit alpha 1)
- PLIN2 (perilipin 2)
- MKI67 (marker of proliferation Ki-67)
- SIPA1L1 (signal induced proliferation associated 1 like 1)
- TNIP1 (TNFAIP3 interacting protein 1)
- EIF2AK2 (eukaryotic translation initiation factor 2 alpha kinase 2)
- ACSL4 (acyl-CoA synthetase long chain family member 4)
- GRIN2A (glutamate ionotropic receptor NMDA type subunit 2A)
- HMGA2 (high mobility group AT-hook 2)
- PDE10A (phosphodiesterase 10A)
- IMMP2L (inner mitochondrial membrane peptidase subunit 2)

Decreased expression (100):
KCNMA1, MT2A, RPS6, TMSB10, RPS19, RPL23, RPLP1, FTL, MARCKS, HSP90AA1, RPS23, RPL9, RPL35A, RPLP2, RPS8, RPL37A, RPS12, RPS4X, RPL19, PCBP2, RPL11, RPL36, RPL35, RPS21, HNRNPA2B1,
PDE4D, RPS10, RPS29, HNRNPH1, ARF4, INTS6, RPL5, RPS14, RPS24, RPS13, RPL28, RPS20, RPL36A, IARS1, RBCK1, RPL12, COL7A1, TPT1, NUCKS1, SPOCK1, PABPN1, RPS3, RPL7, HMGA1, RPS27,
RPL26, RPL31, RPS11, RPL7A, TRA2A, WSB1, EIF4A1, RPL37, HSPD1, RPL32, EIF2S2, KDM4B, HMGB1, RPL8, TTC3, CEMIP2, LUC7L3, AFF3, WWOX, VDAC1, GRB10, UST, UQCRB, UBA52, GLS2,
BCKDHB, ANO10, MARCHF1, COG5, ISG15, SRSF11, RPL17-C18orf32, YBX1, RPL30, RACK1, SEC61G, SEC24D, RPS15, RPS17, RPS27A, CST3, EEF1D, ZFPM2, RPL34, GPHN, SLC25A3, AUTS2, RBM25, SPIRE1, RPL27A

Gene list: Omeprazole (sodium)_SNU-423
Omeprazole (sodium) perturbation in SNU-423 cell line (Tahoe Therapeutics)
